Obesity Omental adipose tissue GSE55008
Homo sapiens, Enrichr library RNA-Seq Disease Gene and Drug Signatures from GEO

Study: GSE55008
Set type: genes differentially expressed between conditions of a GEO RNA-seq study
Resource: http://www.ncbi.nlm.nih.gov/geo/

Up-regulated or higher (496):
ABCA1, AC013461, ACACB, ACADVL, ACO1, ACSF2, ACTB, ACVR1C, ADA2, ADIPOQ, AGPAT2, AHCYL1, AHNAK, AIFM2, AKAP12, AKR1C2, AKR1C3, AL513122, ALDH2, ALDH4A1, ALDOA, ANGPTL2, ANGPTL4, ANKRD40, ANO6,
ANTXR2, ANXA1, ANXA11, ANXA2, ANXA5, ANXA6, AOC3, APBB2, APLP2, APOL6, AQP1, AQP7, ARAP1, ARHGEF40, ARHGEF6, ARL6IP5, ASAH1, ASPH, ASPNAT, ATF4, ATP2B4, ATP9A, B2M, BCAP31, BCL2L2,
BLCAP, BLTP2, BPNT2, BSG, BST2, BTNL9, C1orf198, C1QA, C1QB, C1QC, C1S, C2CD2, C3, C4A, CALM1, CALM3, CALR, CANX, CAPNS1, CAST, CAT, CAV1, CAV2, CAVIN1, CCDC3,
CCDC69, CCDC80, CCND1, CCNI, CD14, CD151, CD163, CD164, CD248, CD36, CD59, CD63, CD68, CD74, CD81, CD99, CD99L2, CDKN2B, CEBPA, CES1, CES1P1, CFD, CFL1, CHD4, CHRDL1,
CIDEC, CLEC3B, CLMP, CLSTN2, CLTC, CLU, CMPK1, COBLL1, COL12A1, COL15A1, COL3A1, COL4A1, COL4A2, COL6A3, CORO1C, CPED1, CREG1, CRIM1, CRTAP, CRYAB, CSDE1, CSF1R, CST3, CTIF, CTNNA1,
CTSA, CTSB, CTSC, CTSD, CTSS, CTSZ, CXCL12, CYB5R3, CYBB, CYBRD1, DAAM1, DAB2, DDR2, DDX3Y, DEPP1, DGAT2, DHDDS, DOCK11, DPP4, DPT, DST, DYNC1H1, EEF2, EFEMP1, EHBP1,
EHD2, EIF3A, EIF4G1, EIF4G2, EIF5, ELMOD3, ELOVL5, EMP1, ENG, ENO1, EPAS1, EPB41L1, EPB41L2, EPHX1, ERAP1, ESYT1, F13A1, FABP4, FADS3, FAM107B, FAT1, FBLN2, FCGR2A, FCGR3A, FCGRT,
FHL1, FLRT2, FOLR2, FOXN3, FRAS1, FSTL1, FTH1, FTL, G0S2, GASK1B, GNAI2, GNAS, GNB1, GNG2, GNS, GOLGA4, GPAM, GPD1, GPI, GPNMB, GPX1, GPX3, GPX4, GRN, GTF2I,
H6PD, HDLBP, HIPK2, HK2, HLA-A, HLA-B, HLA-DPA1, HLA-DPB1, HLA-DRA, HLA-DRB1, HLA-DRB5, HLA-E, HNRNPK, HSP90B1, HSPB6, HSPB7, HSPG2, HTRA1, HUWE1, IFI30, IGF2R, IGHG2, IGKC, IL1R1, IL6ST,
ILRUN, INF2, IQGAP1, ITGA1, ITGA7, ITGB1, ITGB1BP1, ITGB2, ITGB5, ITIH5, ITLN1, ITM2B, ITPK1, ITPR2, ITSN1, JCHAIN, KANK1, KCNIP2, KCTD12, KDM5D, KDR, KIF1C, KIF5B, KLB, KTN1,
LAMA4, LAMB2, LAMC1, LAMP1, LAPTM5, LARP1, LASP1, LCP1, LDHA, LDHB, LEP, LEPR, LGALS1, LGALS3BP, LGMN, LIMCH1, LIPA, LIPE, LMNA, LNPEP, LPL, LRP1, LTBP2, LYVE1, LYZ,
MACF1, MAF, MAOB, MAP1B, MAP4, MAP7D1, MARCO, MCAM, MDFIC, MDH1, MEST, MGAT1, MGLL, MGST1, MLEC, MMD, MMP14, MMRN2, MPEG1, MRAS, MRC1, MS4A6A, MS4A7, MSN, MSR1,
MSRB3, MT-ATP8, MT-ND1, MT-ND2, MT-ND5, MT-ND6, MTURN, MXRA7, MYH9, MYL6, MYL9, MYO1C, MYZAP, NCOA4, NDRG1, NDRG2, NDST1, NEK7, NFE2L1, NHERF2, NOTCH2, NPC2, NPLOC4, NPR3, NQO1,
NRP1, NRP2, NTRK2, NUCB1, NUCLEOLIN, NUMA1, OAZ1, OPTN, OS9, P4HB, PABPC1, PALM, PALM2AKAP2, PALMD, PAPSS2, PARVA, PCBP2, PDE4DIP, PDZD2, PDZRN3, PEA15, PEX19, PFKFB3, PFN1, PGD,
PGM1, PGRMC2, PHLDB1, PICALM, PIK3R1, PKHD1L1, PLAAT3, PLD3, PLIN1, PLIN2, PLTP, PLXNA4, PLXND1, PMEPA1, PNPLA2, PPA1, PPP2R1B, PRELP, PRG4, PRKAR1A, PRKAR2B, PRKCD, PRXL2A, PSAP, PTGER3,
PTPN11, PTPRF, PTPRS, PXDN, PYGB, PYGL, QKI, RAB2A, RAB7A, RAC1, RAD23B, RASA3, RASSF3, RBP4, RBPMS, RDH5, RETSAT, RFTN1, RHOA, RHOBTB3, RHOQ, RNASE1, RNF130, ROCK2, RPL9P8,
RPS4Y1, RRBP1, RTN3, RTN4, S100A11, SAA1, SAA2, SCARB2, SEC62, SELENOP, SEMA3C, SEMA3G, SERF2, SERPINF1, SERPING1, SETD7, SFRP1, SH3D19, SH3GLB1, SIGLEC1, SIK2, SLC29A1, SLC40A1, SLC4A4, SLC7A2,
SLCO2B1, SLIT3, SNCG, SNX1, SORBS1, SPARC, SPP1, SPTAN1, SPTBN1, SQSTM1, SRPX2, ST6GAL1, STAT1, STEAP4, SULF1, SUN2, SVEP1, SYNE2, SYNM, SYNPO, TACC1, TBC1D16, TBC1D2B, TGFBI, TGFBR2,
TGOLN2, THBS1, TIMP2, TKT, TLCD2, TLE5, TLN1, TLN2, TMBIM1, TMBIM6, TMSB10, TNFRSF21, TNIP1, TNMD, TNS1, TNS3, TPM3, TPP1, TRARG1, TRIM8, TSKU, TSPAN3, UBC, UGP2, UPK3B,
USF2, UTRN, VCP, VEGFB, VGLL3, VIM, VKORC1L1, VLDLR, VSIG4, VTI1B, VWF, WASF3, WNK1, YAP1, YBX1, YWHAB, YWHAE, YWHAG, ZCCHC24, ZEB2, ZNF106

Down-regulated or lower (498):
CAVIN2, JUNB, PER1, ELL2, IRAK3, HEG1, EIF3M, DPYSL3, ADAMTS1, NEDD9, RPS5, RPS15A, MPZL1, PDK2, CSRP1, PFDN5, HILPDA, MTATP6P1, CEBPD, RPS25, SCD, RPL10, ACACA, PPP1R12B, RPL14,
EZR, ODC1, RPS9, ANXA3, HMGB2, ZFP36, TXNIP, BTG2, SRSF5, TIPARP, RPS12, NAMPT, KRT18, RPS7, PDLIM3, IGF2, RPS16, FLNA, PAMR1, RPL12, DBI, GLUL, FMO2, EIF4A1, IGFBP5,
XBP1, PDGFRA, TSC22D3, ACSL1, FAM3C, RPL38, GSN, RPL3, RARRES1, HTRA3, RPL6, EIF2S3, CCL21, ZFP36L1, RPS23, RPS8, DHX15, AZGP1, CRISPLD2, TPT1, RPL18, RPS3A, PER3, RND3, MT1X,
NTRK3, ANGPTL1, MMP24, TCEAL4, NONO, FKBP5, UBA52, EIF3H, MORF4L2, KLF9, RGS2, DUSP1, RPL13A, RPS26, SPX, LONRF1, RPS27, RPS17, HBB, HSD17B12, FAM110C, EFHD1, MT-CO1, RPL36A, C1QTNF3,
ROBO3, RPS18, ACTG2, ATF3, RPS4X, MTUS1, PLCE1, RPL30, LUC7L3, PNISR, TSC22D1, RPL24, RPL23A, YBX3, RPL29, KRT8, FAM153B, RPL23, PMP22, TMX4, LAMA2, NSA2, HDDC2, SDC4, DMTF1,
DES, RPL23AP42, NACA, RPS29, CSRNP1, PTGIS, ACTG1, TIMP3, TPM2, OSR1, MTND2P28, NR4A1, ABCA10, CDC42EP4, LIFR, HDAC7, MTRNR2L12, TOMM7, NPIPA1, TOB1, NAP1L1, SRSF7, MYO15B, MGP, TGM1,
FASN, ERRFI1, COL8A1, TTLL3, NBPF26, LDHD, PAPLN, HLF, TRA2B, COL18A1, SNHG32, MT2A, MT-ND3, CCNL2, CPXM1, TC2N, SBSPON, DCN, CH507-42P11, HYAL2, PLA2G2A, ZFAND5, C6, THBD, CCNL1,
RPL32, SLC16A7, CIDEA, AGT, FAM13A, SPRY1, OGN, GADD45B, LENG8, RPS27A, C4B, EIF3L, RPL8, PLAT, RPL11, MTRNR2L1, FZD7, SLC25A29, RPL36, DPYS, TNXB, TUBA1A, FOS, HAND2, TUBB,
MYLK, RPL37, ANGPTL7, PER2, SLC38A2, TFPI, SPARCL1, TLR4, CA3, NPNT, RPS19, CITED2, RPL10A, HNRNPA2B1, AC004057, TPM1, SNRNP70, ESD, SLC19A2, PDK4, NELL2, MYC, FLNC, FBN1, PTMA,
PLN, BCLAF1, CARNS1, RPS13, SULF2, ANK2, RACK1, PODN, LMOD1, ADAMTSL4, ACTA2, OGT, OLFML3, MT-CYB, EIF1AX, APOLD1, RPLP0, ADAM33, NFKBIA, GRK3, IGFBP4, MEIS1, TNFSF14, UAP1, RPL35A,
SMTN, JUN, RPS24, ADGRD1, PRSS23, LGALS12, SLC25A25, HNRNPDL, C1orf21, RBMX, MTRNR2L8, RPS20, HSPA1B, MT1E, ECHDC2, LRRC75A, LPIN1, EEF1G, EIF4A2, RPL7A, RSRP1, HNRNPA1, CNN1, CD34, ANXA8,
ZFP36L2, ADH1B, RPL5, STX12, SRRM2, RNF146, MFAP4, NOP53, CCN2, GFPT2, ADIRF, EEF1D, RPL28, ASPN, MCL1, LTBP1, KRT19, TMEM98, TAF1D, ID1, RPS14, RGS5, ATP5F1B, MAFF, HBA2,
PTEN, EEF1B2, RASD1, RPL34, MT-ND4L, CDR1, WASH5P, SRSF3, UQCRB, F3, RP11-466H18, ADD3, DSTN, NPIPB5, PHB2, CALCRL, RPS3, RPL41, ARRDC3, TSPYL2, SMPD3, TGM2, EIF3E, MTRNR2L6, HNRNPA3,
MT-ATP6, GPRC5A, MYOC, MYH11, LGALS3, RPS11, COX7C, IGFBP3, DNAJB4, LUM, H3-3B, RPL18A, NFASC, PNN, ANXA8L1, RORB, FAM47E-STBD1, RPS2, RPL31, PRDX6, STOM, RPLP1, PCK1, BCL6, RPL4,
PAPPA, SMIM3, MT-ND4, RBM25, DDX17, IFNGR1, CDKN2C, RPS6, FOSB, ITGB8, RPL27, COXFA4, MTND6P4, RPL21, EIF3C, IFITM3, GADD45A, DDX39B, KLF6, FADS1, RP11-572P18, RPL15, RPSA, WNT2B, CKB,
COL1A2, NET1, RPL39, HADH, AC010970, ITGA5, RP11-206L10, FMOD, HIF3A, C1R, TMSB4X, CLDN1, CD200, MAPK10, ARGLU1, SLC39A14, RPL35, YPEL5, VEGFA, PDGFRL, COL6A2, FADS2, RPL22, HBA1, DNAJA1,
NDRG4, PRUNE2, OBSL1, SPOCK2, RPL27A, PLEC, RPS2P5, D2HGDH, LTBP4, RPL7, CCN1, CYB5A, FOSL2, ASS1, RPS21, SERPINE1, PTPN13, SAT1, CSRP2, RBM39, TF, AC090498, NPM1, VMP1, RPS10,
RHOB, CFI, SCEL, STAT5A, S100B, CALD1, IGFBP6, STBD1, HSPD1, GSTM5, GOLGA8B, FBLN1, GATD3, RPL17, MT-CO2, FABP5, GJA1, RPL26, DDX5, ITPKC, MFAP5, HP, RPL37A, MME, IL18,
APOE, CNBP, FUS, SLITRK4, GAPDH, BTF3, MYADM, AHR, ATP1A1, SGK1, AP000769, COL1A1, LAMB1, GAS1, UQCRC2, AL513122, SLC8A1, WT1, PHLDA1, PROCR, SCARA5, RPL13, C7, LRIG1, CPE,
RPL19, TFPI2, IGFBP7, PPL, MT-CO3, MEDAG, IFITM2, USP32P1, IGFBP2, SFRP2, RAD21, DSE, GSTM2, RDH10, EGR1, SFRP4, NKTR, OLFML1, CLK1, HSPA8, BCHE, ACLY, RPL9
